Organism: Homo sapiens
Source: Enrichr library Proteomics Drug Atlas 2023
Set type: proteins whose abundance changes after treatment with a compound
Resource: https://www.nature.com/articles/s41587-022-01539-0

Up-regulated or higher (147):
ABCB6, ABHD3, ABHD4, ADAM17, AIFM2, AKIRIN2, AKR1C2, ALAS1, ALDH1L1, ARHGEF26, ARHGEF39, ASB3, ASF1A, AURKA, B4GALNT1, BACH1, BAG3, BAHCC1, CA8, CBL, CBR1, CBR3, CCN1, CEBPB, CEP83,
CHAC1, CKAP2, CLIP4, CLU, COL14A1, CPAP, CREBZF, CTSL, CTSV, CYP4F11, DIPK1A, DNAJA4, DNAJB12, DNAJB4, DUSP5, EPC1, FBXO30, FBXO31, FGF19, FN1, FOSL1, FTH1, FTL, G6PD, GCLC,
GCLM, GDF15, GEM, GLA, GPC1, GSR, GULP1, HECW1, HFM1, HKDC1, HMOX1, HSPA1A, HSPA6, HTATIP2, IFRD1, IL27RA, KBTBD8, KCNAB1, KCNAB2, KCTD20, KCTD21, KCTD5, KIAA1217, KIF14, LMCD1,
LRP10, LRP12, LRP8, LRRIQ1, LRRK2, MAGEA12, MAP2, MDM2, ME1, MYL9, NAV2, NAV3, NDEL1, NEMP1, NFE2L2, NKIRAS1, NQO1, NUMBL, OSGIN1, PACC1, PCNX1, PDLIM3, PIP5K1A, PIR, PLIN2,
PTPN21, PTPRD, RAP1GAP, RBMS1, REPS2, RND3, RNF26, RPAP2, SERPINB8, SERPINE1, SFN, SH3BP5, SH3RF2, SLC1A3, SLC20A2, SLC6A6, SLC7A11, SQSTM1, SRC, SRXN1, STK17A, STX1A, STYK1, SYDE1, TACSTD2,
TAGLN, TGFB1, TMEM184A, TOB1, TP53, TRAF4, TRAF5, TRIM15, TRIM16, TRIML2, TROAP, TSPYL2, TXNRD1, UBE2E2, UGDH, WHAMM, ZCCHC2, ZNF275, ZNF354B, ZNF544, ZRANB1, ZUP1

Down-regulated or lower (143):
- LRRC46 (leucine rich repeat containing 46)
- ARHGAP28 (Rho GTPase activating protein 28)
- ENOSF1 (enolase superfamily member 1)
- ZFP62 (ZFP62 zinc finger protein)
- PSMG3 (proteasome assembly chaperone 3)
- SPSB3 (splA/ryanodine receptor domain and SOCS box containing 3)
- ADAMTS7 (ADAM metallopeptidase with thrombospondin type 1 motif 7)
- PDZD11 (PDZ domain containing 11)
- MSRB2 (methionine sulfoxide reductase B2)
- DKK1 (dickkopf Wnt signaling pathway inhibitor 1)
- SEMA4D (semaphorin 4D)
- TOR2A (torsin family 2 member A)
- NTSR1 (neurotensin receptor 1)
- RAB3A (RAB3A, member RAS oncogene family)
- ST3GAL1 (ST3 beta-galactoside alpha-2,3-sialyltransferase 1)
- CELSR1 (cadherin EGF LAG seven-pass G-type receptor 1)
- TLE1 (TLE family member 1, transcriptional corepressor)
- SAXO6 (stabilizer of axonemal microtubules 6)
- MCL1 (MCL1 apoptosis regulator, BCL2 family member)
- COL6A1 (collagen type VI alpha 1 chain)
- SLC38A2 (solute carrier family 38 member 2)
- NOS1AP (nitric oxide synthase 1 adaptor protein)
- FAAH (fatty acid amide hydrolase)
- MYL3 (myosin light chain 3)
- WDR70 (WD repeat domain 70)
- IFT172 (intraflagellar transport 172)
- PHYH (phytanoyl-CoA 2-hydroxylase)
- PAQR4 (progestin and adipoQ receptor family member 4)
- DENND3 (DENN domain containing 3)
- HIVEP2 (HIVEP zinc finger 2)
- BBS2 (Bardet-Biedl syndrome 2)
- TUBD1 (tubulin delta 1)
- FCSK (fucose kinase)
- MIEF2 (mitochondrial elongation factor 2)
- MT2A (metallothionein 2A)
- NHS (NHS actin remodeling regulator)
- MIEN1 (migration and invasion enhancer 1)
- SEZ6L2 (seizure related 6 homolog like 2)
- TSLIG3C (tRNA splicing ligase complex subunit 3C)
- ATP6V1F (ATPase H+ transporting V1 subunit F)
- IL17RD (interleukin 17 receptor D)
- RPL26 (ribosomal protein L26)
- GLDC (glycine decarboxylase)
- JPT1 (Jupiter microtubule associated homolog 1)
- TOM1L2 (target of myb1 like 2 membrane trafficking protein)
- MCRIP1 (MAPK regulated corepressor interacting protein 1)
- SLC29A2 (solute carrier family 29 member 2)
- MT1E (metallothionein 1E)
- CFAP57 (cilia and flagella associated protein 57)
- XDH (xanthine dehydrogenase)
- MT1F (metallothionein 1F)
- TMEM200A (transmembrane protein 200A)
- CYP51A1 (cytochrome P450 family 51 subfamily A member 1)
- PCSK9 (proprotein convertase subtilisin/kexin type 9)
- RTL8C (retrotransposon Gag like 8C)
- OASL (2'-5'-oligoadenylate synthetase like)
- TTC3 (tetratricopeptide repeat domain 3)
- IBTK (inhibitor of Bruton tyrosine kinase)
- ALDH1A3 (aldehyde dehydrogenase 1 family member A3)
- COQ2 (coenzyme Q2, polyprenyltransferase)
- HAS3 (hyaluronan synthase 3)
- MTO1 (mitochondrial tRNA translation optimization 1)
- FGFBP1 (fibroblast growth factor binding protein 1)
- ANAPC11 (anaphase promoting complex subunit 11)
- NT5E (5'-nucleotidase ecto)
- MT1X (metallothionein 1X)
- PECR (peroxisomal trans-2-enoyl-CoA reductase)
- TRIAP1 (TP53 regulated inhibitor of apoptosis 1)
- DENND5A (DENN domain containing 5A)
- EIF4EBP1 (eukaryotic translation initiation factor 4E binding protein 1)
- COX16 (cytochrome c oxidase assembly factor COX16)
- HEXD (hexosaminidase D)
- KITLG (KIT ligand)
- ZDHHC12 (zDHHC palmitoyltransferase 12)
- NR1D1 (nuclear receptor subfamily 1 group D member 1)
- CCDC167 (coiled-coil domain containing 167)
- ABRAXAS1 (abraxas 1, BRCA1 A complex subunit)
- LAMC2 (laminin subunit gamma 2)
- ATXN3 (ataxin 3)
- RCCD1 (RCC1 domain containing 1)
- MKNK2 (MAPK interacting serine/threonine kinase 2)
- OGFOD3 (2-oxoglutarate and iron dependent oxygenase domain containing 3)
- FAM241A (family with sequence similarity 241 member A)
- KBTBD6 (kelch repeat and BTB domain containing 6)
- ADGRE2 (adhesion G protein-coupled receptor E2)
- ITGB4 (integrin subunit beta 4)
- ZBTB44 (zinc finger and BTB domain containing 44)
- DBNL (drebrin like)
- TOP1MT (DNA topoisomerase I mitochondrial)
- RHBDD1 (rhomboid domain containing 1)
- TRIM29 (tripartite motif containing 29)
- S100A14 (S100 calcium binding protein A14)
- RCBTB1 (RCC1 and BTB domain containing protein 1)
- DUS1L (dihydrouridine synthase 1 like)
- LTBP4 (latent transforming growth factor beta binding protein 4)
- BDH2 (3-hydroxybutyrate dehydrogenase 2)
- CYB5B (cytochrome b5 type B)
- QTGAL (queuosine-tRNA galactosyltransferase)
- EVI5L (ecotropic viral integration site 5 like)
- TBX3 (T-box transcription factor 3)
- MROH6 (maestro heat like repeat family member 6)
- STMN3 (stathmin 3)
- HECA (HECA ribonucleoprotein granule regulator)
- SGSM1 (small G protein signaling modulator 1)
- WNT16 (Wnt family member 16)
- ZNF827 (zinc finger protein 827)
- KSR2 (kinase suppressor of ras 2)
- MARCKS (myristoylated alanine rich protein kinase C substrate)
- TPM1 (tropomyosin 1)
- S100A5 (S100 calcium binding protein A5)
- TACO1 (translational activator of cytochrome c oxidase I)
- ZBTB38 (zinc finger and BTB domain containing 38)
- TCF7L2 (transcription factor 7 like 2)
- UNC13D (unc-13 homolog D)
- SOX6 (SRY-box transcription factor 6)
- ZNF451 (zinc finger protein 451)
- DNAAF5 (dynein axonemal assembly factor 5)
- DES (desmin)
- CDPF1 (cysteine rich DPF motif domain containing 1)
- SORL1 (sortilin related receptor 1)
- DHRS1 (dehydrogenase/reductase 1)
- SPATA33 (spermatogenesis associated 33)
- TTLL5 (tubulin tyrosine ligase like 5)
- BAIAP2 (BAR/IMD domain containing adaptor protein 2)
- SEMA3A (semaphorin 3A)
- GABARAPL1 (GABA type A receptor associated protein like 1)
- LIPE (lipase E, hormone sensitive type)
- TAF1D (TATA-box binding protein associated factor, RNA polymerase I subunit D)
- STX10 (syntaxin 10)
- ZNF22 (zinc finger protein 22)
- S100A2 (S100 calcium binding protein A2)
- REXO5 (RNA exonuclease 5)
- UVSSA (UV stimulated scaffold protein A)
- GABARAPL2 (GABA type A receptor associated protein like 2)
- LAMA5 (laminin subunit alpha 5)
- B2M (beta-2-microglobulin)
- SEMA3C (semaphorin 3C)
- ZDHHC8 (zDHHC palmitoyltransferase 8)
- FBXW9 (F-box and WD repeat domain containing 9)
- NR4A1 (nuclear receptor subfamily 4 group A member 1)
- SLC25A39 (solute carrier family 25 member 39)
- RBL2 (RB transcriptional corepressor like 2)
- ARG2 (arginase 2)

Set: Sulforaphane
